CBX2 KO MOUSE GSE29485 CREEDSID GENE 380
Mus musculus, Enrichr library TF Perturbations Followed by Expression

Study: GSE29485
Set type: genes differentially expressed after knockdown, knockout, mutation or overexpression of the named gene
Resource: http://www.ncbi.nlm.nih.gov/geo/

Up-regulated or higher (230):
Asic1, Rbm46, Prr5l, Ace2, Il5, Astn1, Ptn, Islr, Lingo1, Mfap4, Tmem178, Tmtc2, Calml4, Id4, Itgb8, Muc16, Zbtb8b, Guf1, Unc5d, Pgm5, Pamr1, Olfm4, Nefl, Pth1r, Pdzrn4,
Ppargc1a, Bmp6, Rxfp2, Sema3d, Lratd1, Upk3b, Col6a3, Cdh11, Adamts6, C1qtnf3, Adamts20, Col3a1, Negr1, Sfrp1, Crispld2, Cadps2, B3gnt8, Adamtsl4, Ccn4, Kcnab1, Cilp, Col6a1, Plekha6, Tcf23, Rai2,
Igip, Ttr, Kif26b, St6gal2, Ldb2, Ampd3, Cd55, Postn, Mn1, Irag1, S100a6, Grhl1, Smarca2, Slc2a9, Gdf10, Col6a2, B3glct, Hoxc10, Tenm4, Sfrp2, Trim63, Twist1, Mei4, Commd3, Bmi1,
Selenom, Ano1, Upk1b, Hoxa1, Id2, Zeb2, S100a4, Ptger4, Rbms3, Thbs3, Plscr2, Ecm1, Crispld1, Lhfpl6, Tbx18, Tmem45a, Unc5c, Agtr2, Adcy2, Bhlhe40, G6pc2, Amy1, Alb, Kcnj8, Olfml1,
Fah, Ltbp1, Rab33a, Sned1, Acot7, Arhgap20, F3, Col1a1, Mmp2, Pcdhb3, Rarb, Col5a2, Hspa2, Dkk2, Col1a2, Fras1, Vegfd, Nbea, Pcdhb9, Cntn6, Fbln2, Cdc50b, Vldlr, Zcchc12, Hoxa2,
Col8a2, Pbx3, Hoxa5, Enpep, Fmod, Ano4, S100a8, Bmper, Net1, Fxyd1, Zmym6, Rbp4, Kcnq5, Lifr, Hmgcll1, Foxp1, Olfml2b, Colec11, Gng8, S100a9, Tent5a, Gcnt1, Alcam, Flrt2, Tgfb3,
Enpp6, Clstn2, Ackr3, Rnf112, Tnc, Tmcc3, Itm2a, Bicc1, Cyp7b1, Ptgs1, Cpz, PCDHB17P, Dnm3os, Ddx4, Akap12, Afp, Lrrn4, Cfh, Procr, Tshz3, Il1rapl1, Col4a6, Fcgrt, Lpin1, Pcdh19,
Ccnb1ip1, Mc2r, Ppp1r3b, Kcnt2, Mgam, Fbn2, Dact1, Lrrtm4, Frem2, Foxc1, Nhsl2, Nefm, Efemp1, Ndrg2, Lgi3, Egflam, Plod2, Hdac8, Caps2, Gucy1b1, Bmp4, Scrn1, Gata5, Mgp, Tekt2,
B3gnt9, Il33, Rnd3, Tenm3, Adgrb3, Gucy1a1, Krt19, Htr2b, Shisa3, Fam171b, Alx1, Tnfsf13, Clca1, Parm1, Podxl2, Rnf150, Ccdc158, Tgm2, Prnp, Cdhr4, Ppp1r36, Slit3, Naalad2, Col4a5, Asic2, Bnc1,
Pgap4, Hic1, Serping1, Meis2

Down-regulated or lower (255):
Sybu, Plekhb1, Slc5a10, Bmp2, SIGLEC5, Hk1, Krt8, Rimkla, Pnlip, Htra1, Vav3, Vsig10, Tspyl5, Spp1, Rnf128, Camsap3, Lmo2, Pld1, Ptgr1, Exoc3l, Il15, Gadd45g, Dclk1, Apold1, Exoc3l2,
Rasa3, Tulp2, Ppp1r14a, Stc2, Rph3al, Pnliprp1, Pgbd5, Insyn2b, Thbd, Lgr5, Krt20, Bst2, Kcnt1, Adamts16, Sprr2d, Ralgps2, Rnd2, Cga, Txndc2, Ccnjl, Gap43, Ctrl, Tgm3, Etv2, Lgals7,
Actr6, Kdf1, Hmgcs2, Cpa2, Aff1, Scara5, Niban1, Mcrip2, Clu, Slitrk1, Pik3r3, Rasgef1b, Mpzl2, Ddit4l, Sel1l3, Eps8, Rmst, Smpx, Amhr2, Msx1, Dock4, Arhgap26, Glra1, Orc1, Ldhb,
Frmpd1, Ptpro, Ppbp, Kcne3, Laptm4b, Sphkap, Mfap3l, Pkig, Sema7a, Aldh3b1, Cpa1, Idi1, Kcnh1, Rasgrp3, Stambpl1, Spsb4, Abhd3, Cxcr4, Lypd6, Kyat3, Tmem184a, Marveld2, Slc37a2, Cd34, Tkt,
Gxylt2, Taf7l, Sgk1, Aqp5, Inha, Plbd1, Nucb2, Prr13, Aldh1b1, Gbp2, Hsbp1l1, Cbln4, Slc7a2, Egr1, Myl1, Nrtn, Mettl24, Dct, Klhl23, Tmem174, Adam8, Cd2ap, Fads6, Rgcc, Ppcs,
Elfn1, Pf4, Cyp11a1, Cbln1, Asns, Cldn11, Ablim3, Ak7, Pnliprp2, Vgll2, Rarres1, Fst, Cnga1, Adgrg1, Me1, Cd200, Myl9, Klk1, Irx3, Plekha2, Rec8, Aldh1a1, Esm1, Tex15, Arhgdig,
Etnk2, Wnt6, Tph2, Smoc1, Mtcl1, Cpt1a, Calb1, Frmd6, Rgs2, Tmprss13, Ppara, Cmklr2, Ifnar1, Gem, Kctd14, Smcp, Hdhd3, Tmem35a, Runx1, Cst8, Inhbb, Gk5, Mboat2, Pglyrp1, Sat2,
Idh1, Ttc39a, Vwce, Reep1, Clec1b, Nr5a1, Dnajc12, Plvap, Tmem50b, Rgn, Drp2, Bag3, Il10rb, Plaat3, Pank1, Fmnl2, Bltp3b, Plxdc1, Slc45a3, Popdc3, Sh2d4a, Kif26a, Cgn, Wif1, Igfbp2,
Cntn5, Shisa2, Fkbp9, Nrn1, Cbr3, Hpse, Ereg, Phlda1, Vnn1, Dmrta1, Serpini1, Rnf19b, Hs6st1, Rasef, Lypd6b, Ctxn3, Gsta2, Septin4, Doc2b, Tubb1, Cdkn1a, Cdh9, Gstm1, Gpr37, Trhde,
Gpat3, Smpdl3b, Cela3b, Rmdn2, Ccdc61, Snca, Mid1ip1, Tnfrsf19, Cst9, Fndc5, Plxnd1, Ifitm1, Svopl, Ttc38, Lrrc4, Sox17, Nppc, Fdxr, Greb1, Adm, Exph5, Lipg, Itga6, Myo5b, Dmrt1,
Nr0b1, Mmp15, Spint2, Pkp2, Icam2
